Organism: Homo sapiens
Source: Harmonizome dataset LINCS L1000 CMAP CRISPR Knockout Consensus Signatures
Set type: gene perturbation
Association: gene-gene associations by differential expression of gene A following perturbation of gene B
Measurement: gene expression by L1000 assay

Increased expression (249):
CA2, SLC38A1, GAPDH, CD40, TMEM176B, FTH1, RTN2, H2AC6, TGFB1, TUBB2A, CES1, TBC1D9, ASS1, CAV1, PLIN2, SLC25A46, PERP, HNMT, NVL, CAV2, ANPEP, DENND1B, H1-2, DEFB1, HSPA6,
TMEM176A, DHRS2, DNAJA3, VNN1, CPE, ANXA1, BEX1, MAGEA3, LGALS4, RNF128, SNAI2, S100A8, IPO13, ALB, AZGP1, GADD45A, HTRA1, SULT1C2, ARNT2, BID, MEST, HK2, PRKAR2B, ITIH5, EVI2A,
PLXNB2, HHEX, PLK1, RPS27L, CXCL9, CCNC, AMOTL2, TMT1A, ADM, SOCS1, ADIRF, IGFBP1, RAB33A, SAMSN1, CAMK2N1, ARHGAP29, KRT14, SLC39A14, GNG11, ENOPH1, SLC38A2, PLEKHM1, WSB1, ADAM9, BLNK,
AOC1, PEG10, PLAAT3, TM9SF3, POLR2K, CCL20, DEGS1, FST, TMEM70, PPBP, SLBP, CTSD, OSBPL3, HACD3, MET, RBM34, RGCC, SERPINA1, TGFA, GDPD3, NPTX2, CITED2, TRIB3, LY96, CAPZA2,
UCP2, G0S2, CD55, CCNG2, CDKN1A, SLC43A3, KLK5, BRD4, EFHD1, MINK1, LYPLA1, EXT1, H2BC5, SGK1, SLC39A8, PLA2G4A, TXN, ADGRF5, ANXA4, ATAD2, NHS, ELF4, ATP6V1A, NIT1, FASTKD3,
GOLT1B, PCK1, LSM5, RND3, MMD, PLAAT4, TFRC, CHMP5, CASP10, STC2, ABHD3, C4BPB, SGCE, RIDA, BIRC3, SAR1B, PHLDA2, PTK2B, LEPROT, PTER, DNAJC6, MAOA, FGFR2, CHIC2, SLC3A1,
COX7B, TMED5, ANGPTL2, CRYBG1, PGF, CTSC, RGS16, SDC4, L1CAM, CYB5R4, ACKR3, RBM47, BCAR3, TFPI, ACSL4, PFDN4, GPX3, DSE, IGF2BP3, DCPH1, SLCO4A1, MT1E, PAM16, MICB, CSTA,
EPS8, ARG1, ALOX5, SERINC1, MRPL18, ATF3, CLEC3B, CLEC2B, MAFB, CNIH4, IFRD2, CTNND1, TAF9, AHR, SC5D, SNX10, CLC, MPC1, CLIC2, TES, FKBP4, PPP2CB, GPNMB, KRT23, UBE2B,
INHBE, SLC4A2, DMTF1, LAMTOR3, CDH16, HSP90AA1, LMBRD1, ENPP2, SNX7, KYNU, SYNGR3, ATP6V0B, PIK3CA, AGRN, ALG5, SNRPG, TUBB2B, INA, HSD11B2, TMEM243, USP15, PLOD2, RAP2A, CSF2RB, EEF1A2,
VEGFA, ZNF91, ATP5PF, SNX13, SLC25A6, BRINP1, CCNE2, MYO1B, MRPL2, TENT4A, CHST2, ELOC, RCBTB2, MGLL, UPP1, PRKCI, TGDS, ABCD3, HSD17B2, TMBIM1, SNAP23, TEX30, CTBS, CXCL10

Decreased expression (249):
SFRP4 MAP7 TGM2 ALDH1A3 SPON1 C1QTNF3 MEIS1 GSTA4 ADAMTS1 IKBKE GRIA2 MAP4K4 RARRES1 EMX2 LGR5 AGR2 FBLN5 PBX1 AMACR ERAP2 GPM6B SRC VCAN MAGED1 MSLN
MAP2K6 ATP2B4 CHEK2 SFRP1 ARID4A IRS2 INHBA CEACAM5 NTS BIN1 ZW10 SORBS1 LRIG1 LTBP2 MGP PRUNE2 CETN2 TUBA1A USP7 TNNC1 PCSK1 FAM171A1 SRPX SLC44A4 CKAP4
MYO5C PACSIN3 IFITM1 TPM2 CARMIL1 DES NOTCH2 VLDLR PLAT ALDH3A1 AKAP7 LONP2 PRKCA GPC4 SERPINB6 C3 NPC2 AQP4 UCHL1 PLEKHB1 DNMT3A CXCL12 YLPM1 MMP10 MSX1
CELSR1 ACLY PARP1 FGFBP1 CXCL5 LXN MED22 ELAPOR1 PCDH9 REG3A EPHB2 DLST DCHS1 NCOA1 ANXA6 CNN1 GUSBP3 C1S ABLIM1 SOX11 TMEM47 ATP9A KANK2 MAP3K4 GNAS
GALNT7 B4GALT5 PTPRD DIXDC1 TBX3 TFF1 SNHG14 AHNAK2 ZDHHC6 RAPSN HCLS1 FBN2 EYA2 CEACAM6 CRISP3 CACNB2 TCN1 CYFIP1 FMO2 TCF4 TRAF5 AHI1 SCGB1A1 LTF NDRG4
DEFA5 TMX4 ISG20 MALL CPA3 SERPINB4 PRAME MICAL2 KAT6A ACE2 COL5A2 ALDH1A1 NME4 LPXN CHRDL1 ISLR SH3BGR TCIM MSRB2 CDC42EP4 LTA4H MAMLD1 ATP2A2 ENO2 IGFBP6
ATP8A1 SPOCK1 MEOX2 ABCA1 SERPINB3 DACH1 MXRA7 CDH2 ANXA5 PRR16 LAMC1 PGC NR4A2 RAB11A TFF3 RPS6KA1 LAMC2 ADH1B KRT6A SLC16A4 RGS4 MOXD1 FABP4 DNAJC7 DET1
GPD1L BCHE FAM20B FOXA1 PAMR1 SELL SERPINE2 DEPTOR SORL1 FXYD6 PIAS3 ERG28 NIPSNAP1 MTMR11 NUP85 SYNE1 CD59 TPD52L1 SLC26A2 ST14 TLE4 ADGRE1 TARBP1 FLNA SIPA1L1
PDZRN3 CEACAM1 AKAP12 SVIL KIF20A TMPRSS11E MEG3 TSPYL4 MMP7 CSRP3 PDE4DIP SLC47A1 CAST CBR3 SERPINF1 WFS1 COPS7A LDOC1 SMARCA1 LY6D ECI2 ACSL5 SFTPD MAP3K5 HERC6
GSDME HOOK2 TNFAIP3 LMNB1 APPL1 OAS3 GPM6A RPL10 BHLHE41 ESR1 CLSTN1 ST6GALNAC2 PROM1 SERPINI1 BABAM2 GYPC ZBBX DEFA6 LIPG RCAN1 ACTA2 ABCA8 RETREG3 SEPTIN9

Gene set: GJA4
gap junction protein, alpha 4, 37kDa. This gene encodes a member of the connexin gene family. The encoded protein is a component of gap junctions, which are composed of arrays of intercellular channels that provide a route for the diffusion of low molecular weight materials from cell to cell. Mutations in this gene have been associated with atherosclerosis and a higher risk of myocardial infarction. [provided by RefSeq, Jul 2008] (NCBI Entrez Gene Database, 2701)
Link: https://ncbi.nlm.nih.gov/gene/2701
